HIPK1 knockdown 96h A549
Homo sapiens, Enrichr library L1000 Kinase and GPCR Perturbations

Set type: genes differentially expressed after knockdown, knockout, mutation or overexpression of the named gene
Resource: https://clue.io/

Up-regulated or higher (300):
GNL1 UBE2L3 CFAP68 DISC1 CMA1 TXNIP TRPM1 CCDC40 GNRH2 GHRHR IFNA7 CDKL5 JAK3 PRLH ZNF355P MYH7 TAB1 C5AR1 TRPC2 SIGLEC6 NPFF FAP LLGL1 KLRG1 LOC220077
H6PD PCDHB17P RCVRN CYSLTR1 MCHR1 ADAMTS12 GADD45GIP1 CACNA1F MED22 OCM2 LOC100130741 CSNK1G1 PAAF1 MRS2 KCTD20 PRAMEF12 GRIN1 IL22RA1 HYI USP22 KRTAP9-9 MC3R F11R PAX7 MGC4859
CACNG2 NEUROD6 OPRK1 IL36R TSNAXIP1 MECP2 KCNH1 ATP6V1B1 SPTB AP1G2 KCND2 COPS4 KDELR1 ITSN1 HEG1 ULBP1 VPS50 ELL CRACDL RSU1 LOC100134713 ZNF440 CCL25 CFAP410 TF
FABP3 MASP1 OR2B2 TTC22 DOCK6 IGSF9B TTLL5 EXOSC1 ADAM3A ZNF682 CFAP74 MIER2 SLC17A7 SCAI ASB8 TBX10 ACTL7A NR2F6 GPALPP1 ZKSCAN3 PLEKHA6 IL25 ANP32CP GPR162 SIX5
HTR4 CACNA1H MRPS18A HAPLN2 S1PR2 FAM90A1 G6PC2 DOT1L GNB1L KCNH6 NTN3 NEU3 GYPE PCCA FARS2 CD2BP2 PRY KLHL22 INHA MAU2 GPR161 LINC01565 TBXAS1 DNAAF8 RAB9BP1
ACP2 GKN1 SPAG8 CD68 HOMER3 NPHP4 LMX1B DIAPH2-AS1 BTF3P11 H4C7 AGAP2 IL12B SMARCAL1 TPP1 KCNQ3 KCNS1 LDOC1 EPS15L1 RPUSD2 CDC5L FILIP1L FBXL18 SYT5 KMT2D SRP14
PDIA2 IFNA8 PAX3 SHH HOXA6 LOC100287387 PHYHIP OR10H3 HAMP NFKBIL1 EIF4E2 PDX1 RIPK1 MTNR1A ABCD1 UNC13A LOC399904 THRA INSRR EPB41L4A GUCY2D TMEM74B MLLT1 CACNA1E RBBP9
LZTS1 MAPKAPK5-AS1 HTR7 CDK5 BARX1 TRIM46 FKBP5 ORC1 STON1 CADM3 PPP1R37 MYO15A FBXL8 TTC38 RARS1 RASGRF1 GBX1 THPO CCDC33 ASIC2 NAGA YIPF4 GNAT1 VPS28 TAS2R3
CEACAM21 ACTR5 SEMG2 TUBA8 C19orf73 CYTH2 KCNA6 SIRPA BCL2 CRTAC1 OR12D2 GDI1 B3GALT1 IQSEC2 CHST4 KIF25-AS1 CD80 SMAD3 PRPH2 NOP14-AS1 TRIP11 MDFI CAMK2A NRIP2 WHRN
PLA2G1B NME5 ANGPTL8 EMX1 KCNJ4 GAST DENND6B RAD54L2 IQGAP1 DAPP1 UBTD1 ADAP1 SPIN1 MAP2K7 TOP3A SERPINA3 TRHR CHRNE PDHX MUM1 ZKSCAN5 ABL2 PTPRU MED20 KCNJ5
DRICH1 MTRF1L ZNF205-AS1 PNMA8A DIO2 ATP2A1 CMTR1 MGC2752 PDE4A MC1R SLC2A6 CHRNA4 S100A5 DGCR2 SRF LOC100272228 GH2 SPIN2A ZNF768 ZBTB22 ACO2 COA4 ABCA11P PCDH11X MIR622
ETV6 TTC12 DRG2 LILRA5 FGF22 CABP2 EFNB1 SIGLEC9 PAK5 RAG2 ATP6V1E1 TAFAZZIN CHAT GABRD CCDC93 SUPT7L IDS TEX13B ZNF613 PPIL2 CCDC28A CLTCL1 CRYBB2 NTNG1 NR5A1

Down-regulated or lower (300):
AAGAB, ABCA12, ABCC6, ABHD10, ACSM1, ADNP2, AKR1B1, ALDH8A1, ANKRD40, ANXA7, APOL6, APTX, ARID3B, ARK2N, ARL2, ARPC5, ASPH, ATAD3A, ATG101, ATMIN, ATP5MC1, ATP5ME, ATP6AP1, ATP8A2, AVL9,
AXL, BAZ2A, BCOR, BCORL1, BDNF, BIRC5, BLVRA, BMPR1A, BMPR1B, BMS1, BNIP1, BRIX1, BRWD1, BUB1, CAB39, CAPN5, CCDC85B, CCDC9, CCNT2, CD320, CD81, CDKN2C, CENPA, CENPI, CENPS,
CENPT, CHST11, CKAP5, CLCN5, CLEC4M, CMC2, CNIH1, CNOT9, COL4A3, COX10, COX8A, CRY1, CTAG2, CYLC1, CYP4F12, DARS2, DBR1, DCTPP1, DDAH1, DDX18, DDX28, DDX54, DEXI, DIMT1, DLL3,
DOK4, DR1, DYRK1A, EDNRB, EIF3F, EIF4G2, EIF5A2, ELOA, ELOVL1, ERCC6L, EXO1, EXOSC2, F12, FAM110D, FASTKD4, FAU, FDPS, FH, FNBP4, FTL, GAA, GABPB1, GLRX5, GMCL1, GOLGA7,
GP6, HEXIM1, HLCS, HMGXB3, HNF1B, HNRNPDL, HNRNPF, HSPA9, IDI2-AS1, IER3, IFIT5, IL2RG, INCENP, ITGAE, ITGB5, ITPA, ITSN2, KCNC2, KDM2A, KIF18A, KIF20B, KREMEN2, KRT7, LDHB, LGALS13,
LGALSL, LIMD1, LOC100131510, LRAT, LRRFIP2, LSM3, MAK16, MAP3K14, MCUR1, MED27, MEP1A, METTL16, MEX3C, MID1, MLEC, MLH1, MLX, MON2, MOSPD3, MRE11, MRPS12, MRPS16, MSH6, MSL2, MTIF2,
MYDGF, MYOC, NAA16, NARS2, NCBP1, NDUFB6, NIPBL, NIPSNAP1, NME1, NOC4L, NR1H2, NSL1, NSMCE4A, NT5M, NUBP2, NUTF2, OCRL, OGG1, ORC2, OSBPL3, OXA1L, OXSR1, P2RY6, PACSIN2, PAK2,
PAK4, PC, PCSK2, PDE6G, PDSS1, PELI2, PEPD, PF4, PFKFB3, PFN1, PGAP6, PIDD1, PIGC, PLA2G3, PLK4, PLSCR4, PMPCA, POLR2D, POLR2L, POMGNT1, POP5, POU4F2, PPIB, PPP1R8, PPP3R1,
PRKAB1, PRKCA, PRKN, PRKY, PROSER1, PSMA4, PTGES, PTGES3, PUF60, PYCR1, RAB3B, RAB3IL1, RAB5B, RABL3, RAN, RASGRP2, RASSF7, RBBP4, RIC8B, RNF126, RNF138, RNF141, RNFT2, RNMT, RPL14,
RPL39, RUVBL2, SARAF, SCGN, SELE, SEPHS1, SEPTIN10, SFRP5, SLC25A37, SLC2A8, SLC35A1, SLC35B1, SNRNP200, SNRNP27, SNX11, SON, SP3, SPAG5, SPP2, SPRY2, SPTBN1, SRRM1, SRSF3, SRSF7, STK11,
STOML2, STUB1, SYNE1, SYT1, TCF15, TFB2M, TGS1, THAP12, THOC1, TIMELESS, TIMM23, TIPIN, TLK1, TMC5, TOMM22, TOP2A, TOP2B, TRA2B, TRAF2, TRAPPC3, TRIM21, TRIM37, TRMU, TSPAN3, TTF1,
TUBGCP5, TYRO3, UBN1, UBOX5, UBR7, UCHL1, ULK2, UMPS, UQCC1, URB2, UTP20, VPS26A, VPS26C, WDCP, WDR43, WEE1, XPO1, YY1AP1, ZAP70, ZBTB48, ZMYM4, ZNF408, ZNF45, ZNHIT3, ZWINT
